# Ciclacillin

Organism: Homo sapiens
Source: Enrichr library LINCS L1000 Chem Pert Consensus Sigs
Set type: genes differentially expressed after treatment with a drug or compound
Resource: https://maayanlab.cloud/sigcom-lincs/#/Download

Up-regulated or higher (249):
PTCH1, UQCRC2, SRGN, SRPX, CCDC47, CXCL12, MFAP4, SELL, CA4, UBE2E3, CRABP2, CRYL1, GALNT11, GYG2, TBPL1, S100A7, PDZK1IP1, HOPX, NMI, XPO7, GNG12, ID4, EIF3D, XRCC5, NUP88,
FABP4, ADD3, PMEL, VIM, PTTG1, E2F2, CEACAM1, ACOX2, GSTP1, IFI44, GGT1, TMC5, CTSV, DCT, NDUFA10, GSPT2, MYCN, HLTF, DNAJA3, TYR, CAST, SLC3A1, SOX17, KRT7, TUBB6,
TMEM255A, DPYSL3, MYH10, IFIT1, CCND2, CTSC, BCHE, CEACAM7, OLFM4, STK17A, AKR1B10, NSG1, CLDN3, PRKD3, IGF1, LDHB, IER2, KIF14, CSE1L, SFRP1, PID1, MYCBP, FOXF1, CWH43, PSMB8,
SMARCA1, BIRC3, AKT3, TFPI2, SLC25A46, CHRDL1, CAB39, CDC20, JCHAIN, FLRT3, SP110, GALNT10, ADH1B, KRT20, CD52, OAT, CCT4, LAMB1, AMMECR1, EDN3, PSMG1, LRRN3, GUCA2A, CDH1, MLANA,
PROM1, MAGEA6, ATP5MC3, THBS1, S100A6, JPT1, SMC1A, ADAM19, PSMD1, HAT1, CD59, COL4A6, HARS2, GPATCH8, DLD, LPXN, GLIPR1, SATB2, WT1, LMOD1, TXNDC9, TCF21, IFT57, AOC1, ATG3,
ITIH5, PDGFRA, YWHAQ, LRRC17, SERPINE2, SCGB1D2, EGR2, DHRS11, GDE1, PCOLCE2, PLA1A, CD200, GLB1L2, MECOM, NOLC1, TNFAIP3, ASCL1, MREG, CCR7, UCHL1, MYBL1, MICAL2, EHF, CNN3, ATP6V1D,
ATP6V1H, PRAME, CCNG1, CST6, KRT81, MAT2B, MXI1, MEIS1, NUP85, SCN3A, CAPN2, PODXL, OAS1, LGALS3BP, NT5E, MS4A12, LGALS1, UCHL3, INAVA, NECTIN3, HSD17B2, PCK1, MSH2, OVGP1, DDX10,
CYTL1, BEX4, ACKR1, PLAT, GREB1, POSTN, MED4, CYCS, MRPL15, IFI6, MX1, APOD, ITM2A, ZFPM2, KLK5, TIMP4, ESR1, GNAS, SCGB2A1, SCG2, ERGIC2, OGN, ADCY1, TIMM9, VEGFC,
SLC26A3, RFC3, FBLN1, EPCAM, MATN2, C7, GOLM1, NDNF, CD36, CRISP3, SMYD3, TYRP1, RTCB, ABCC4, TCEAL9, LRIG1, DOCK10, SPINK2, BMPR1A, CNTN1, G0S2, UMPS, TNPO3, MALL, HMGCS2,
FBL, PNMA1, RIPK4, PARP2, FABP1, IFI35, ACTG2, CCNC, SPAG16, MLPH, CNN1, NEK2, GNG11, CDC42EP3, DLGAP5, PREPL, MEP1A, ATOX1, TGFBI, MYH11, ME2, SLC25A5, SPINK1, PPOX

Down-regulated or lower (246):
ABHD3, ACKR3, ACSL1, ACTA1, ACTC1, ACYP2, ADIRF, ADORA3, AGTPBP1, AKR1C1, ALOX5, ANKRD10, ANOS1, AOPEP, APBB2, AQP3, ARPP19, ASNS, ATP11B, ATP2B1, ATP8A1, AUTS2, BAG3, BGN, BIK,
BLNK, C1QA, C1QB, C2, C3AR1, C5AR1, CCDC86, CCN2, CD14, CD163, CD55, CDK19, CDK6, CELF2, CERS2, CHEK1, CHI3L1, CHST15, CLCN4, CLDN10, CLEC2B, CNPY3, COLEC12, COX7A1, COXFA4L2,
CP, CPD, CRLF1, CSF1R, CSF3R, CST3, CSTA, CUX1, CXCL1, CXCL6, CXCL9, CYB5R2, CYFIP1, DDX3Y, DHCR7, DHRS3, DRAM1, DST, EEF1A2, EFNA1, EIF1AY, EIF5, ENO2, ENPP4, ENTPD1,
EPHA2, EPS8, ETNPPL, F13A1, FCER1G, FCGR2A, FCGR3B, FCGRT, FGF13, FOSL2, FPR1, FRY, FTH1, GAB2, GDPD5, GLUL, GPNMB, GRN, HAL, HAMP, HBB, HCLS1, HERPUD1, HMOX1, HOMER3,
HOXC6, HSD17B7, HSPA2, HSPG2, HYAL1, HYOU1, ID1, IFRD2, IL1R2, IL32, INSIG1, INSR, IRAK3, IRS2, ITGB4, KBTBD11, KCNJ2, KDM5D, KIF1A, KIF5B, KLHL21, KLHL24, KLHL41, LAIR1, LILRA2,
LY96, LYZ, MAFB, MAPRE2, MARCO, MB, MBOAT7, MED13L, MID1IP1, MKNK1, MLF2, MMP7, MS4A3, MT1M, MT2A, MTUS1, MUC5B, MXRA5, MYL1, MYL6B, MYO1B, MYO5C, NDRG1, NINJ1, NNMT,
NOL3, NPTX2, NREP, NRN1, NUPR1, OLFML2B, OPHN1, OSBPL10, P2RY13, PAN2, PCSK6, PGGHG, PI3, PLAAT3, PLCB1, PLIN2, PLVAP, PLXND1, PMP22, PTGES, PTPRE, PTS, PTX3, RAB13, RAPGEF5,
RETREG1, RGCC, RHOB, RIMS3, RNASE1, RNASET2, RPS4Y1, RPS6KA2, RTN2, RUFY3, RUNX1, RYR1, S100P, SAP30, SCD, SCN1B, SDC2, SELENOP, SERF2, SERPINA1, SERPINB1, SERPINF1, SERPING1, SIK1, SLC12A2,
SLC1A3, SLC25A14, SLC2A5, SLC39A8, SLC75A1, SLC7A11, SLC7A5, SLCO4A1, SOD2, SPRY2, STAB1, STX1A, SVIL, SYBU, SYNJ2, TBL1X, TCIM, TCN1, TESC, TFF1, TGFA, TGFBR2, THBD, TLR2, TLR4,
TM6SF1, TMEM45A, TMSB15A, TNFAIP6, TNFRSF21, TNNC1, TNNC2, TPBG, TRIM29, TTN, TYROBP, USP13, VAMP1, VAMP5, VASH1, VSIG4, WASF1, WASHC4, WDFY3, WSB1, YBX3
